Organism: Homo sapiens
Source: Enrichr library LINCS L1000 Chem Pert
Set type: genes differentially expressed after treatment with a drug or compound
Resource: https://clue.io/

Up-regulated or higher (10):
CCNC, PDGFRA, RFPL2, CRB1, F7, AMPH, CDK1, BTBD7, CINP, MTF2

Down-regulated or lower (16):
- AFF1 (ALF transcription elongation factor 1)
- ANK2 (ankyrin 2)
- APOA1 (apolipoprotein A1)
- ARL2BP (ARF like GTPase 2 binding protein)
- BBIP1 (BBSome interacting protein 1)
- BMP15 (bone morphogenetic protein 15)
- CFAP68 (cilia and flagella associated protein 68)
- CUL4B (cullin 4B)
- CYLD (CYLD lysine 63 deubiquitinase)
- CYP2R1 (cytochrome P450 family 2 subfamily R member 1)
- DLEC1 (DLEC1 cilia and flagella associated protein)
- DR1 (down-regulator of transcription 1)
- DTX2 (deltex E3 ubiquitin ligase 2)
- GLP2R (glucagon like peptide 2 receptor)
- LSM14A (LSM14A mRNA processing body assembly factor)
- P2RY2 (purinergic receptor P2Y2)

Gene list: CPC012 HT29 6H-t5840683-10.0
